Organism: Homo sapiens
Source: Enrichr library RummaGEO DrugPerturbations 2025
Set type: genes differentially expressed after treatment with a drug or compound
Resource: https://rummageo.com/

Up-regulated or higher (5):
- FOSB (FosB proto-oncogene, AP-1 transcription factor subunit)
- HEY2 (hes related family bHLH transcription factor with YRPW motif 2)
- SRSF6 (serine and arginine rich splicing factor 6)
- THRB (thyroid hormone receptor beta)
- TREML2 (triggering receptor expressed on myeloid cells like 2)

Gene list: GSE135352 2 V 1 NAPABUCASIN HUMAN
Study: GSE135352
